Set: EGFR.ERBB2.KDR CPC006 A375 24H:BRD-K85606544-001-01-8:10
Species: Homo sapiens
Database: KEA3, L1000FWD kinase drug targets library
Content: genes that change under drugs that target the kinase (L1000)

Genes (443):
RGS1, IL6R, TRAPPC3, NEFL, SERP1, KHNYN, CREB1, GNB1, MCFD2, LSM5, CIRBP, PCSK6, LGALS3BP, HBD, STOM, ADGRF5, KMT5B, FNBP1, TRIM21, MAPKAPK5, ELF4, KRT8, IPO4, BCAT1, MYCBP,
LGALS2, ACAT1, FEM1C, DUSP1, RHOB, POLR3B, CAPG, CDC42SE1, OAS3, NUDCD3, PUDP, IFITM3, MAFB, TLR4, HMOX1, C3, SLC4A7, SAR1A, PLA2G2A, RASSF2, UBE2G1, ZNF148, SNX11, HMGCS1, DSP,
SLC26A2, IGFBP3, CAV2, GRIA2, FBXW2, PCLAF, CCT2, ZFP36L1, ADM, CAV1, TGM2, TNFAIP2, CEMIP, ABCG1, STX3, SPRR3, RCAN1, KRT14, PLCXD1, SORL1, VPS28, KRT18, ITGA6, DBT, HSPA8,
PTCH1, CFH, ENPP4, DNAJA1, PHF20, RBM34, IFITM2, CCNG2, ABAT, CEMIP2, MYO5C, S100A10, GUCY1B1, FBN2, PRMT1, SCD, NEU1, TARBP1, IVD, LYZ, DUSP6, SLC39A14, CYTL1, IGFBP5, BCR,
SIRPA, AK4, CST7, GBE1, TMT1A, EPHB2, MLLT11, A2M, GPI, FAM3C, HYOU1, DOK5, PSME3, KRT17, RPN2, SDC1, BEX3, RBM3, LCK, SEC63, MMP7, ITGB4, TRD, NOC2L, HSPB8,
PAPOLG, ACTN4, CACYBP, FCGR2A, RER1, RAP2B, ZNF292, CTSB, DENND1B, CAST, IFI44L, PDZK1IP1, UBQLN2, INPP4B, KDM2A, SCYL3, VARS1, TNPO1, ASPH, GLT8D1, RGS2, ZCCHC2, GLRX, SPINK2, HERC5,
IFI6, ZMYM2, CD40, AOX1, ITM2A, HLA-DPB1, DDAH1, QPCT, MMP9, F2R, KDELR2, DPP4, CANX, CCNB1, TCF4, SDF2L1, IER5, KEAP1, PEA15, ARF4, CSTA, KLK6, LGR5, YME1L1, DMAC2L,
CRABP2, SRPRA, HCLS1, TRHDE, TANK, QPRT, PCCA, IMPA2, DSG3, TGFBI, TUG1, ACP6, FAM13A, CXCL3, CCND1, FNTA, NANS, ARHGDIB, MPC1, NKX3-1, MYCN, SDC2, PCCB, SPCS1, MSRA,
SPINK1, SLC5A3, INHBA, CD24, ALB, CCN1, REG1A, TNNT1, RTP4, TIMP3, ITIH3, HSPA6, RAB29, SYNCRIP, PMM1, ABHD2, FNDC3B, CHST15, HSPA2, RNASE1, FTSJ1, PCK1, EZR, TSPAN12, NEBL,
S100A4, ZNF24, CD74, SERPINA5, GSTP1, STAR, HSPG2, TMEM45A, TXNRD1, NUP50, SLC7A8, ADCY7, C5AR1, PLCB3, JMJD6, SERBP1, CFI, FTH1, MMP1, GPX3, CCN2, CDC20, DDX17, B9D1, SULF1,
AK1, GPM6B, FZD5, RSAD2, RAPGEF2, RNMT, MUC5B, ARL3, MTERF3, PLAT, INSIG1, ALDH3A2, CSGALNACT1, DUSP3, MFHAS1, SQSTM1, OLFM4, TPM1, SST, SERPINE2, ALDH1A3, CD55, NR4A2, KRT13, SRP54,
TRAF5, PIP, NCOA3, HSPH1, TNS3, AKAP12, CTSC, LPCAT1, CREG1, PLAU, HSP90B1, ELP1, MT1M, OPTN, ENO1, ALDOB, HSPA1A, ALDH1A1, ZFYVE26, RAD54B, CADPS2, WEE1, GEM, GULP1, KLK11,
GFRA1, PNKP, SSR3, KLF9, RAB2A, PRSS23, ARMCX6, FDXR, ANXA3, RBP4, TFPI, DDOST, LDLR, TRAK2, NEFM, KLK5, LAPTM5, DLD, PGD, FLNB, S100A8, HMGCS2, UPP1, GPR143, SRC,
BUD23, SPARC, RBM8A, CRYAB, PRKD3, LAMB1, SPTBN1, RRP12, KBTBD2, MPZL1, ARG1, MYOF, S100A2, ATP6V1C1, KYNU, CYCS, DHRS3, SSR1, TMEM135, EEIG1, LRRC17, RAB3GAP2, ATP5F1B, SIK1, HBEGF,
MTG1, LAMP3, SDCBP, STK32B, UAP1, BAG3, PTGER4, TYMP, NIBAN1, MAPK13, PPARG, CDH11, PXMP2, CA12, KRT7, ZFPM2, ETS2, NUP62, SCG5, IER3, MOAP1, KIF20A, DCLK1, SELL, DYNC1LI2,
KCNS3, MPPED2, EIF4ENIF1, NOTCH2NLA, RAB32, HOXD1, IFIT3, ORM1, G0S2, HTATIP2, RRAGC, ATP6V1D, SMAD3, GNPDA1, DNAJB1, ITPKB, KRT10, RUVBL2, FERMT1, FKBP11, P4HB, CRIP2, PROM1, CRABP1, REEP5,
UBE2A, SEMA3A, IGHA1, THBS1, S100P, BGN, CKS2, IRS2, CBX1, MET, PXDN, FOLR1, FADS3, IGF2BP3, TIMM13, PRKAR2B, FPGS, ANXA4, ALCAM, SPRED2, DKK3, LY6E, MSMO1, MMP10, TM4SF1,
HOPX, POLE2, PDIA6, PIR, IL32, APOE, STAT1, TMED7, EFS, SGPP1, CXCL8, TMEFF1, FLG, NEDD9, INPP5D, MID1IP1, PNMA1, PER3
